Organism: Homo sapiens
Source: Enrichr library LINCS L1000 Chem Pert
Set type: genes differentially expressed after treatment with a drug or compound
Resource: https://clue.io/

Up-regulated or higher (22):
CD44 TLCD3A CPEB3 LHPP DPYSL3 C1orf54 PPP2R5B REG1CP PWP1 ITGB5 C6orf62 CAPN10 PPP2R5C CBX4 ZNF862 C1QA EIF1B GPRASP3 ARHGAP28 ATG12 NUP93 CPLX2

Down-regulated or lower (27):
- AGGF1 (angiogenic factor with G-patch and FHA domains 1)
- ATP2B2 (ATPase plasma membrane Ca2+ transporting 2)
- ATP8B2 (ATPase phospholipid transporting 8B2)
- ATP8B4 (ATPase phospholipid transporting 8B4 (putative))
- CREBBP (CREB binding lysine acetyltransferase)
- EGFR (epidermal growth factor receptor)
- FAM117A (family with sequence similarity 117 member A)
- FOXG1 (forkhead box G1)
- GABPB1-IT1 (GABPB1 intronic transcript)
- HTR3A (5-hydroxytryptamine receptor 3A)
- IGFBP1 (insulin like growth factor binding protein 1)
- MSX1 (msh homeobox 1)
- NT5DC2 (5'-nucleotidase domain containing 2)
- RFPL2 (ret finger protein like 2)
- RFX1 (regulatory factor X1)
- RPL31 (ribosomal protein L31)
- SIRAL2 (SIR2 antiphage like 2)
- SPINK2 (serine peptidase inhibitor Kazal type 2)
- STMN1 (stathmin 1)
- ZNF783 (zinc finger protein 783)
- ZNF787 (zinc finger protein 787)
- ZNF79 (zinc finger protein 79)
- ZNHIT2 (zinc finger HIT-type containing 2)
- ZNHIT3 (zinc finger HIT-type containing 3)
- ZNHIT6 (zinc finger HIT-type containing 6)
- ZSCAN12 (zinc finger and SCAN domain containing 12)
- ZYX (zyxin)

Gene list: CPC015 MCF7 6H-bisacodyl-10.0
